ANP32A
Homo sapiens, CM4AI KOLF21J CRISPRi Gene Perturbation Atlas, Harmonizome

Up-regulated genes (246):
SLC26A7, BMP5, STEAP4, PTHLH, TNFRSF6B, RSPH10B2, RAP1GAP, DDX46, ZNF367, EIF2B3, BCAS1, TSPAN1, PINK1, EIF4A2, CITED1, HMX1, HIF1A, OR52P1, AGTR1, NHLRC4, CLCNKA, ZNF492, SLC36A2, PRKAR2A, NHLH1,
RNF24, TTR, MILR1, RAI2, MISP, CLEC9A, TNNI2, SCAF8, SCN3A, BTG4, CSF1R, TAF15, ATOH7, CYB5R1, SNAI2, CNOT6, LPO, LRRC63, TRAPPC12, DOP1B, C11orf96, RIOX1, LAMC1, PTPRB, COL27A1,
PISD, FAIM2, NDUFA11, SPEF2, RFX4, MYH8, FSHR, RGPD3, HYPK, WFDC10A, C7orf57, OPRL1, CBLN3, TCP10L, FAM177B, TTBK1, PTAFR, PHF13, IL10RA, MAPK11, FGL1, HEPACAM, PCDH12, SPCS1, LRRC19,
DIRAS3, PTGS2, HES1, PNLIPRP1, RAET1E, TEX13B, DNAAF4, GSDMA, GATA3, THTPA, CH25H, CPB1, DENND2C, CD27, QRFP, SRP54, CD22, XKR3, PATE2, CCDC190, OR14A16, SGSM2, NEK2, JHY, PAGE4,
VXN, FNDC8, OR2I1, TMEM117, CMKLR1, SIX2, BCL6, PRELP, DEMA1, UGT3A2, SOS1, BPGM, EDN1, SLC25A43, TCP11, SPATA32, KRT80, CNTFR, PDZK1IP1, HS3ST6, ERVFRD-1, FAM241A, SLC22A6, SLC51B, SLC22A14,
KIAA1586, PRSS36, FANCA, SMPD1, CPA2, AGR2, MYH1, PHF21B, CAPG, GRP, ABCG5, PPIL1, FGD2, LCT, CDC20B, COASY, RDH16, PRSS3, GOLGA6L7, SPEGNB, EMCN, OOSP1, FGFBP1, TNFRSF13C, SPOCK2,
PLP1, NUTF2, HBA2, GPR18, RTL5, FIBP, MARCKS, WFDC13, MORC1, RAP1GAP2, RPL3L, AADACL4, PLCD4, TMEM176B, NR0B1, ADGRA1, GPR75, FOXN4, BTNL9, EMP1, OR13A1, HMX3, TMEM270, ARHGAP15, TMPRSS11F,
CALHM1, PCDH19, ZNF626, CALHM3, NBPF8, CA9, ADGRE1, ASPA, ARHGEF2, C2CD4B, VPS41, CARS1, SPAG6, FLRT2, FRK, TBC1D3I, AGXT2, MAP10, RILPL2, ZNF331, PRAF2, SRPK1, DRD2, C20orf202, CHD5,
CELA3B, HRG, LIMD1, EIF2S3B, ABCA9, OVOL3, SOWAHA, SPANXC, EIF4E1B, PANO1, C2orf78, TPST2, TFIP11, B3GNT3, GPT, KCNT1, RHCG, CELF4, LILRA5, ACSL5, BHLHE22, BRAT1, TSEN34, PHF10, DPRX,
MEIS1, TBC1D28, SLC30A3, GNGT2, TDO2, DMXL1, NWD2, MAL, PRKAR2B, LHX2, GGN, TRPM8, ADAM2, SNORC, SLC22A16, ITGBL1, H3C3, OR9H1, AMMECR1L, RASD2, KCNF1
